Organism: Mus musculus
Source: Enrichr library RNAseq Automatic GEO Signatures Mouse
Set type: genes differentially expressed between conditions of a GEO RNA-seq study

Up-regulated or higher (250):
Idh1, Ddx1, Mbnl2, Otud6b, Tle4, Lgalsl, Klhl2, Stk3, Pld1, Rab18, Sparcl1, Cebpz, Fut8, Ebna1bp2, Tor1aip1, Crot, Actr2, Fyn, Amotl1, Efr3a, Ndufs1, Pdia3, Ccnl1, Nptx1, Tardbp,
Gpm6b, Tgoln1, Mob1b, Nfe2l2, Etfa, Rab21, Camkk2, Ptn, Tatdn1, Gm2223, Pros1, Gnai3, Rap1b, Eps8, Thnsl1, Yap1, Smchd1, Papola, Calu, Vps4b, Zfp365, Fos, Itgb1, Gtpbp4, Serinc1,
Ints13, Jam2, Pon2, Riok3, Nrp1, Map4k3, Ppic, Mrpl42, Mef2c, Chchd3, Taok3, Zmynd11, Etf1, Klf6, Pls3, Pakap, Prcp, Frk, Chuk, Robo2, Fermt2, Cald1, Zhx1, Utp6, Jkamp,
Ola1, Hccs, Cacybp, Rpe, Sdc2, Ube2h, Vps36, Nck2, Peli1, Dusp11, Chn1, Fabp7, Hibch, Idh3a, Lims1, Thoc7, Snx5, Washc2, Arl1, Ppid, Nxpe4, Nfkbiz, Desi2, Lrrfip1, Rnd3,
Odc1, Hsp90b1, Grm3, H3f3a, Kitl, Tmem229a, Dpp8, Rida, Cpped1, Arl4c, Cldnd1, Cd164, Fzd1, Sccpdh, Pum3, Zfpm2, Ccnd1, Pds5a, Echdc1, Nmd3, Cpd, Sucla2, Frmd6, Selenop, Snx9,
Vav3, Srsf10, Golm1, Uaca, Atp6v1c1, Gad1, Ikbip, Ptpn12, Ier3ip1, Mid2, Mff, Pik3r3, Ext1, Rap2a, Twf1, Rab1a, Eda2r, Rhoq, Arhgap18, Dusp4, Fgf1, Cfdp1, Dpy19l1, Rnft1, Zeb1,
Aktip, Rab5a, Cfap20dc, Sncaip, Hnrnpf, Rgs7, Mical2, Sacm1l, Mfn1, F2r, Lyn, Ntrk2, Arcn1, Dnaja2, Sdcbp, Tra2b, Hspa5, Chmp3, Ccz1, P4ha1, Bmi1, Edem3, Swap70, Msantd4, Angpt2,
Lrrfip2, Smim15, Matr3, Cavin2, Acad11, Eif2ak4, Acap2, Btbd1, Pdgfa, Sspn, Prpf18, Gabpa, Noc3l, Atosa, AU019823, Map4k4, Slc25a36, Acbd3, Casp1, Lsm14a, Fyttd1, Fbh1, Gtf2h1, Ube2k, Trip4,
Rab10, Tmem123, Mboat2, Hsph1, Tra2a, Golph3, Ntm, Syap1, Arfip1, Exoc6b, Ppargc1a, Pdha1, Appl2, Fam13c, Anp32a, Aida, Gpd2, Rmp64, Tmsb4x, Tmem65, Cpe, Gm15500, Uba3, Acadm, Suclg2,
Gng12, Idi1, Prelid3b, Nudcd1, Etnk1, Hdac2, Traf6, Map4k5, Ca2, Galnt1, Cav2, Rprd1a, Dtna, Acsl5, Tspan12, Rnf149, Brox, Me1, Serbp1, Dnajc3, Rbm39, Calm2, Shc4, Setd3, Ccdc50

Down-regulated or lower (250):
Klhl25, Desi1, Stat2, Gm2a, Suv39h1, Polr2a, Nectin2, Ap3s2, Med22, Cdca5, Prr12, Ptpn23, Prmt5, Adcyap1r1, Fbxo46, Atp6v0d1, Slc39a7, Clec2l, Sema4g, Ptpa, Paqr4, Tnk2, Traf2, Wdr6, Ppp1ca,
Csdc2, Slc25a44, Iqgap3, Shisa5, Rcc2, Cad, Slc25a23, Camk2n2, Rnd2, Pkn1, Usp18, BC030867, Ltbp4, Ess2, Trim28, Rnf220, Tapbp, Bod1, Slc7a5, Neurl1b, Kctd17, Scamp5, Scaf1, Adgrg1, Plppr2,
Myg1, Zfp768, Kcnab2, Plpp4, Cntfr, Irf1, Mcm2, Gprin1, Actr1a, Kif18b, Sall2, Tkt, Retreg2, Lman2l, Ccnf, Ptbp1, Gpc1, Plod1, Slc9a8, Akt2, Atp9a, Mavs, Zfp316, Cbarp, Ptger1,
Parp10, Poldip3, Psmb6, Bap1, Mrpl4, Slc12a4, Lrfn3, Gpr37l1, Slc35e1, Rab40c, Ephb3, Syn1, Dhx37, Bop1, Mxd3, Tcf19, Vat1, Zbtb47, Gnl1, Hmga1, Nab2, Gps1, Nat8l, Slc29a4, Atp6v0e2,
Cryab, Pycr1, Neurl1a, Slc6a9, Alg3, Vash1, Ankrd54, B4galt2, Mybl2, Asb6, Nacc1, Smarcd1, Fxyd6, Fndc10, Smg9, Cdh22, Ncaph2, Atp6v0c, Sardh, Midn, Epn1, Cdc25b, Eif3f, Rnft2, Nnat,
Rnaseh2a, Ahcy, Tuba1b, Galk1, Tmem134, Psd, Mast3, Zfp385a, Apbb1, Atp1a3, Ncapd2, Rnf26, Clip3, Nup210, Atcay, Rnf157, Foxm1, Evi5l, Dact3, Repin1, Shmt2, Fam110a, Rtel1, Ankrd13b, Rnf167,
Tmed3, Tab1, Src, Kmt2b, Sf3a2, Dpf1, Cox4i1, Zyx, Tuba1a, Sdc3, Pprc1, Rdm1, Srebf2, Ube3b, Slc35e4, Ehd1, Fbxw8, Fam131b, Rab4b, Pde1b, Mcm7, Wdr90, Mapk8ip1, Pcif1, Rfc5,
Hid1, Kif22, Wnt7a, Smyd5, Aldh18a1, H2ax, Rab11b, Usp5, Emc1, Phf19, Podxl2, Got2, Spred3, Dmwd, Sptbn2, Ctxn1, Ctdsp2, Map2k3, Atp6v1b2, P4htm, Tap1, Flot2, Tusc2, Map1s, Slc27a4,
Lancl1, Ttll12, Ano10, Mpp2, Pygo2, Slc38a3, Asphd2, Galnt10, Zfp777, Pak4, Tagln2, Nrm, Sugp2, Smg5, Trib3, Lmf2, Tmem97, Palm, Rbck1, Dhcr24, 6430548M08Rik, Tbc1d17, Uhrf1, Ppp1r37, BC017158,
Ctc1, Pcdh1, Mvb12b, Sox8, Zfp574, Sema5b, Snx8, Adgrb2, Ptov1, Egln2, Rnpepl1, Pold1, AI837181, Eno1, Hdhd5, Sf3a1, Snph, Maz, Rasl10b, Wdr62, Abhd12, Septin5, Plxnb2, Maf1, Slc35a4

Gene list: Nup153 Defines Cooperative Sox2 GSE99783 1
Study: GSE99783
